Organism: Homo sapiens
Source: Enrichr library LINCS L1000 Chem Pert
Set type: genes differentially expressed after treatment with a drug or compound
Resource: https://clue.io/

Up-regulated or higher (36):
PIP4K2A, SYNRG, EPS8, PPP2R5D, ADCK2, TANK, CAPG, ADH5, SASH3, INPP5K, GNAI2, DPT, KIF5C, MAPRE3, CAV2, NPM1, CAPRIN1, DKFZP434A062, ASRGL1, IFNAR1, NPAT, BIRC5, RADX, FAM234B, BCAT2,
MFNG, PCCB, VIPAS39, IGHM, ENDOU, EHBP1, ICA1, SMC3, ATXN1, TBC1D1, CACNA1I

Down-regulated or lower (24):
RB1, AKR1C1, CA12, H4C4, GPR22, ART3, CRK, XBP1, GATA2, PLEKHJ1, AGO2, ARL4C, DLGAP1, RASGRF1, CEP135, NIPSNAP1, ARHGAP28, RPL39L, BBS4, DNAH3, HFE, DHRS7, ARID5B, EXT2

Gene set: CPC004 HA1E 24H-ezetimibe-10.0
